Organism: Mus musculus
Source: Enrichr library Gene Perturbations from GEO
Set type: genes differentially expressed after knockdown, knockout, mutation or overexpression of the named gene
Resource: http://www.ncbi.nlm.nih.gov/geo/

Up-regulated or higher (332):
9630041G16Rik, A830039N20Rik, Acot13, Acsl5, Adcy1, Ak5, Akr1a1, Aldoc, Amph, Anxa5, Apba2, Apcdd1, Apod, Apoe, Appl2, Aqp4, Arhgdig, Arpc3, Arpp19, Asah1, Atp1a1, Atp1b2, Atp5mj, Atp5mk, Atp6ap1,
Atp6v0b, Atp6v0c, Atp6v1a, Atxn7l3, B2m, Basp1, Bbln, BC048546, Bex3, Bhlhe22, Bhlhe40, Brinp1, Brsk1, C1qa, C1qb, C1qbp, C1qc, C4b, Ca4, Cacnb3, Cadm4, Camk2a, Camk2g, Camk2n1, Camk2n2,
Camkk1, Cbln3, Ccdc136, Cd68, Cep170b, Cfl1, Chgb, Chst1, Cic, Cirbp, Clec7a, Clu, Cntn1, Cox6a1, Cpne6, Creg1, Csf1r, Cspg5, Cst3, Ctla2a, Ctnnd2, Ctsb, Ctsd, Ctsl, Ctss,
Ctsz, Ctxn1, Cyp46a1, Dbi, Dctn2, Ddn, Dhrs1, Dlgap1, Dnm1, Dusp1, Dusp14, Dync1h1, Efhd2, Egr1, Eif3f, Enc1, Epn1, Erdr1x, Erh, Fabp5, Fam124a, Fam131a, Fau, Fbxl16, Fcer1g,
Fcgr3, Fgf13, Fkbp1b, Flot1, Flot2, Fos, Ftl1, Fxyd1, Fxyd7, Gabarap, Gabarapl1, Gabrb1, Gfap, Gm10268, Gm10269, Gm10923, Gm13430, Gm16374, GM3601, Gm5526, Gm5805, Gm8225, Gm8615, Gng3, Gns,
Gpam, Gpm6a, Gpx4, Grn, Gsk3a, Gsta4, H2-K1, H2-L, H2-T23, Hexa, Hexb, Hint1, Hk1, Hpcal4, Ifitm2, Ifitm3, Itih3, Bri3, Itpka, Kcnmb4, Kifc2, Lamp1, Ldha, Lgals1, Lgals3,
Lgals3bp, LHFP, Lilrb4a, LOC100044627, LOC100504949, LOC630855, Lrrc8a, Lxn, Ly86, Lyz1, Lyz2, Mal2, Malat1, Man2b1, MARC2, Mef2c, Mgp, Miat, Mpeg1, Mpped1, Mrpl30, Mt1, Mt2, Mt3, Mtfp1,
Myl6, Naca, Ncald, Ncdn, Nckap1, Ndrg2, Ndufb4c, Neat1, Nell2, Neurod1, Neurod2, Nme2, Arc, Npc2, Nptxr, Nr2f1, Nrep, Nrgn, Nrn1, Ntm, Nuak1, Olfm1, Olfm2, Osbpl1a, Pebp1,
Pgbd5, Pgm2l1, Pip4p1, Pip5k1c, Pisd-ps1, Pitpnm1, Pak1, Plcxd2, Pld3, Ccn3, Ppia, Ppm1e, Ppp3r1, Prdm8, Prdx6, Prkar1b, Psmb7, Ptgds, Rap1gap2, Rasl11b, Rbm3, Rida, Rimbp2, Rims1, Cck,
Rnase4, Rnaset2b, Rnf145, Rpl10, Rpl10a, Rpl11, Rpl13a, Rpl17-ps10, Rpl18a, Rpl19, Rpl21, Rpl22, Rpl23, Rpl26, Rpl27a, Rpl3, Rpl32, Rpl35a, Rpl36a, Rpl38, Rpl39, Rpl39-ps1, Rpl4, Rpl7a, Rplp1,
Rprm, Rps10, Rps14, Rps18-ps6, Rps2, Rps23, Rps24, Rps27rt, Rps28, Rps3a1, Rps5, Rps6-ps4, Rps7, Rragc, S100a1, S100a6, S100b, Sat1, Scg3, Scrg1, Sdhb, Selenow, Septin5, Serpina3n, Shisa5,
Slc17a7, Slc24a3, Slc30a3, Slc3a2, Slc6a20a, Slitrk1, Smyd2, Snap47, Snca, Sncb, Snhg8, Sparc, Sparcl1, Sqstm1, Sst, Stmn2, Strn4, Stum, Stx1a, Stxbp1, Sub1, Sv2b, Syn1, Syt1, Tafa2,
Tagln3, Tceal9, Thy1, Timm8b, Tmed9, Tmem14a, Tmem160, Tmem178, Tmem256, Tmem86a, Tmsb10, Tmsb4x, Trim3, Trim32, Tspan4, Ttc9b, Ttr, Tuba1b, Tuba4a, Tubb5, Tyrobp, Ubb-ps, Uba52, Uqcrh, Vim,
Vip, Vti1b, Vxn, Wbp2, Wdr7, Zbtb18, Zfas1

Down-regulated or lower (268):
Rap1gap, Cox5a, Trank1, Alb, Csde1, Rnf7, Itpr1, Ghitm, Mal, Gsn, Ndfip1, Actg1, Hnrnpa2b1, Gprasp2, Eif4a2, Npc1, Efhd1, Ptges3, Ppp1cc, Nap1l5, Calm1, Rhob, Gucy1b1, Sox2ot, Vbp1,
Hsp90b1, Ppp3ca, Prr18, Gm4076, Eef1a1, Got1, Pgrmc1, Mag, Abat, Tspan7, Penk, Mobp, Acot7, Meg3, Septin4, Ywhaq, Morf4l2, Hnrnpa0, Rarb, Slc6a3, Gpm6b, H2bc13, Nefl, Cpne5, Tmx2,
Ppp1r17, Pde10a, Cldn11, Chchd10, Glrb, Trpc3, Bcas1, Eif4g2, Arl2bp, Olig1, Alcam, Cnp, Efnb3, Slc2a13, Ppp1r14a, Inf2, Mrfap1, Qdpr, Slain1, Ppp1r2, Gpr6, Adcy5, Morf4l1-ps1, Rnf227, Crym,
Ccp110, Skp1, Arel1, Ca8, Vdac3, Enpp2, Gad2, Scd2, Plekhb1, Gm13363, Isl1, Hsp90ab1, 9630010G10Rik, Bhlhb9, Ndufc1, Gm13648, Calr, Uqcrc2, Vamp2, Ugt8a, Rgs8, Trf, BC094435, Pcp4l1, Meis2,
Slc35d3, Elmod1, Nptn, Gad1, Zcchc12, Fa2h, Rab2a, Canx, Aspa, Glud1, Mfge8, Spock3, Tmem278, Cacna2d3, Sez6l2, Gnal, Ogt, Arrdc3, Mtm1, Sgk1, Map2k1, Tubb4a, Actb, Ppp1r1b, Kcnab1,
Matr3, Calm2, Laptm4a, Pcmtd2, Scn4b, G3bp2, Inpp5f, Ap1s2, Ckb, Cartpt, Syndig1, Eef1a2, Csrp1, Hsp90aa1, Eif4a1, Septin7, Psat1, Elovl5, GM19831, Tac1, Aco2, Nefh, Pllp, Tspyl1, LOC100503721,
Dennd5a, Scoc, Epb41l3, Gatm, Ndrg4, Gpr37, Rap1a, Sh3gl3, Ermn, Tspan2, Scg2, Aplp1, Atp1b1, Cmtm5, Caln1, Atp5f1b, Inpp5a, Eif1, Hnrnph1, Pcp4, Vmp1, Pptc7, Cers2, Nnat, Klhl13,
Phlpp1, Clic4, Clk1, Pla2g7, Pbx3, Hsph1, Dclk3, Ptn, Hbb-b1, Rtn1, Cct6a, Fabp7, Chchd2, Pcp2, Omg, Atp1b3, Fkbp1a, Oaz1, Mog, Rgs9, Ca11, Smim13, Ankrd63, Aatk, Olfm3,
Fez1, Zwint, Gltp, Ddx5, Morf4l1, Dynlrb1, Tspan3, Kif5b, Syt11, Serinc1, Golga7, Stip1, H3f3a, Atp2a2, Serinc5, Cab39, Hnrnpl, Ypel2, GM20253, Srsf1, Icmt, H3f5, Nipa1, Gng7, Pacs2,
Tmco1, Grm3, Strip2, Zcchc18, Chn2, Klhl2, Tmem63a, Arxes2, Dpysl2, Dner, Anln, Ndufb5, Foxg1, Drd1, Psg28, Isca1, Ptma, Smim48, Ca2, Aldh5a1, Tecr, Nalcn, Pde1b, Plp1, B230337E12Rik,
Igip, App, Rac1, Mup7, Kif21a, GM19420, Atp2b2, Mbp, Bcl11b, Hmgn2-ps1, Hba-a2, Oaz1-ps, Paip2, Tppp, Nts, Calb1, Kif5a, Prkar2b

Gene list: Npc1 KO mouse GSE39621 sample 2464
Study: GSE39621
